# CPC013 PC3 6H-BRD-K71670746-10.0

Organism: Homo sapiens
Source: Enrichr library LINCS L1000 Chem Pert
Set type: genes differentially expressed after treatment with a drug or compound
Resource: https://clue.io/

Up-regulated or higher (31):
- ADH5 (alcohol dehydrogenase 5 (class III), chi polypeptide)
- ASRGL1 (asparaginase and isoaspartyl peptidase 1)
- ATP6V0E1 (ATPase H+ transporting V0 subunit e1)
- ATXN2L (ataxin 2 like)
- AURKA (aurora kinase A)
- CA14 (carbonic anhydrase 14)
- CCHCR1 (coiled-coil alpha-helical rod protein 1)
- CDH3 (cadherin 3)
- CDV3 (CDV3 homolog)
- CEP72 (centrosomal protein 72)
- CEP76 (centrosomal protein 76)
- EDA2R (ectodysplasin A2 receptor)
- EGFR (epidermal growth factor receptor)
- EHD1 (EH domain containing 1)
- KIAA0753 (KIAA0753)
- NOTCH1 (notch receptor 1)
- OGFRL1 (opioid growth factor receptor like 1)
- PHKB (phosphorylase kinase regulatory subunit beta)
- PLXNA1 (plexin A1)
- PTK2B (protein tyrosine kinase 2 beta)
- RFPL2 (ret finger protein like 2)
- RGS5 (regulator of G protein signaling 5)
- RPA1 (replication protein A1)
- RPL18 (ribosomal protein L18)
- RREB1 (ras responsive element binding protein 1)
- SIKE1 (suppressor of IKBKE 1)
- SOX11 (SRY-box transcription factor 11)
- SSTR3 (somatostatin receptor 3)
- WNT7A (Wnt family member 7A)
- WSB2 (WD repeat and SOCS box containing 2)
- ZNF821 (zinc finger protein 821)

Down-regulated or lower (10):
- ATOSB (atos homolog B)
- DDX27 (DEAD-box helicase 27)
- CYP51A1 (cytochrome P450 family 51 subfamily A member 1)
- GNG5 (G protein subunit gamma 5)
- HTR3A (5-hydroxytryptamine receptor 3A)
- KIF14 (kinesin family member 14)
- AKIRIN2-AS1
- ETF1 (eukaryotic translation termination factor 1)
- ACO2 (aconitase 2)
- SHTN1 (shootin 1)
